Organism: Homo sapiens
Source: Harmonizome dataset LINCS L1000 CMAP Signatures of Differentially Expressed Genes for Small Molecules
Set type: small molecule perturbation
Association: gene-small molecule associations by differential expression of gene following small molecule perturbation
Measurement: gene expression by L1000 assay

Increased expression (11):
1060P11.3, ADO, AQP3, BAG3, BASP1, CXCL8, GPRC5A, IRS2, LIMCH1, PRPF4, SEL1L3

Decreased expression (14):
AKR1B10, COL5A2, CP, GIMAP6, HACD3, IGFBP5, IRAG2, KRT19, MMP2, NQO1, S100P, SCGB1D2, SNX7, SST

Set: BRD-A01999384_NCGC00167100-01_VCAP_6.0_h_10.0_um
